Fluoxetine-39.6 uM in DMSO-Rat-Primary rat hepatocytes-0.67d
Rattus norvegicus, Enrichr library DrugMatrix

Set type: genes differentially expressed in rat or human cells and tissues after a compound
Resource: https://ntp.niehs.nih.gov/drugmatrix/

Up-regulated or higher (437):
Pdrg1 Skic8 Bysl Hsd17b6 Ybx3 Mgmt Mgat4b Prkra Dgat2 Pnp Vdac2 Vps51 Rufy1 Tagln Cog3 Rsad2 Rpl12 Smad5 Arih1 Map2k1 Rpl23 Itprid2 Appbp2 Lrrc42 Hcfc1r1
Tbca Uqcrc2 Spns1 Secisbp2l Map2k5 Atp1b1 Lurap1l Ang Cnppd1 Anxa5 Mfge8 Eif4e2 Rabl6 Nlgn2 C1s Gpnmb Sorbs2 Vps11 Yars1 Vps72 Scp2 Tardbp Gspt1 Med1 Idi1
Ppp2cb Fads3 Pdia4 Acta2 Acsl4 Dmac2 Rnf130 Myh9 G0s2 Stap2 Ywhah Dusp2 Wdr83os Sars1 Galnt5 Gc Mrps28 Cnn2 Pkp2 Ubqln1 Cxcl16 Dclre1a Slpi Adora1 Cr1l
Mrpl41 Tubb4b Mgat3 Fetub Cnot7 Mbl1 Cth Pqbp1 Gars1 Rbp1 Cdc50a Washc5 P4hb Tmed10 Tpp1 Cyb5a Fth1 Nek9 Cib1 Gpm6a Tmem222 Gem Timm8a1 Pacc1 Etf1
Banf1 Fez2 Acads Itm2c Vkorc1 Stbd1 Zfp36l1 Myadm Hspa5 Rps5 Akr1b15 Hexa Osgin1 Ifrd1 Comtd1 Tecpr1 Gsta2 C1h11orf98 Chordc1 Acadm Psme3 Eif3a Nme1 Iars1 Cdkn1a
Creg1 Glrx3 Fbxl5 Ttn Pttg1ip Spp2 RGD1563521 Cxcl9 Cyp51 Nupr1 Abcc2 C1qbp Coq4 Rps6 Nr0b2 Fkbp1a Pdk2 Msmo1 Plec Plpp2 Baz1b Ptprj Cyp26b1 Tpt1 Faap24
C9 Tmem256 Xylb Slc17a5 Gpat4 Dnpep Xpo1 Casp4 Klf4 Akt2 Psmc1 Tarbp2 Rmi1 Kmt5c Spcs3 Prdx1 Ppp3ca Rhog Manba Cd63 Pelo Ftcd Jup Rbm10 Sult1a1
Fbxw11 Serpina10 Timm10b Grn Lamp1 Akap4 Apoa2 Dusp22 Litaf Azgp1 Casp7 Lypla2 Fam120a Ctsl Slain2 Procr Canx Ypel3 Ccn2 Nptn Gtpbp2 Herc4 Acta1 Chac1 Slc6a18
Rps11 Slc27a2 Copa S100a10 Skap2 Tm4sf4 Pmvk Slc48a1 Tubb5 Bzw1 Eif2b4 Tuba1b Scamp2 Oser1 Marcksl1 Ibsp Rnh1 Sert1 Dnajc15 Pigu Atp5f1d Comt Itgb1 Ubl3 Esd
Ccng1 Pi4ka Fam107b Mrpl28 Serpina3n Plat Adora3 Scn4a Anxa2 Stip1 Gfer Ddx39a Csgalnact2 Rps8 RGD1561117 Anpep Acy1 Mrpl30 Trpc4ap Rars2 Eef1b2 Eif5 Rps7-ps20 Ciao2b Mtmr11
Bin1 Pole4 Enpp3 Dennd6a Cyp2c11 Plk2 Gbe1 Clta Sod2 Fat1 Ppp1r15a C13h1orf115 Pecr Ctf1 Bms1 Nr1h3 Slc3a2 Ccdc51 Arpin Psmd2 Pdcd6 Kcna2 Pabir1 Gadd45a Slc40a1
Apoe Bag3 Hmgn1 Grk2 Gnptg Cyp1a1 RGD1565157 Gdi2 Nubp1 Hspb8 Uap1l1 Glod5 Ywhag Hmga2 Cntn6 Chmp5 Mtmr9 Clu Popdc2 Dpp7 Mst1 Hikeshi Rrp7a Stk10 Hadhb
Hnrnpk Tceal9 Gtf2b Ints14 Pcbp1 Ca3 Neu1 Hhex HIAT1 Eef1g Psmb4 Ak3 Copb2 Slc25a10 Apoc1 Rhoa Glmp Cog2 Tor1b Vegfa Plpp5 Slc39a10 Asns Pccb Nptxr
Ube2j2 Pitrm1 Dusp11 Cul3 Lars1 Ddx21 Arl8b Tpm4 Npm1 Gpx2 Pdlim5 Gstp1 Tacr1 Plin3 Eif4a1 Mecp2 Dennd5a Enc1 Klf6 Orm1 Inhbe Fahd2a Atp6v1c1 Hspa8 Ptpn11
Cd276 Pgap6 Hmox1 Rfwd3 Sox4 Tmem147 Ddx50 Cstb Zfp688 Cox6a2 Cxcl1 Psmb10 Plbd2 Gripap1 Bri3 Lamtor1 Stmn1 Bnip3l UGT1A6 RGD1561181 Mfn2 Ppif Acsl1 U2surp-ps1 Npc2
Kpna3 Mtus1 Camk2g Cnn3 Sft2d1 Trappc10 Scrn2 Tmem175 Arfgef1 Mag Polr3a Tmem126a Slc2a1 Chst10 Prph Trpm7 Ctsf Cyp2c6 Fam216a Ubxn6 Rpl35a Sult1e1 Rnpep Atp6v1a Esam
Prkci Cdh17 Col4a1 Abhd17c Alb A2m Ran Grpel1 Ccdc43 Rpl29 Dkc1 Sertad1 Psat1 Snapin Wdr12 Cp Capn15 Ubr7 Elovl1 Atp6v0b Reep6 Rpl39 Mmp2 Ccl2 Wars1
Dpyd Anp32a Shmt2 Zfand6 Apoa1 Mapk6 Fam162a Mthfd2 Epcam Cdh1 Fads1 Atp6v1f

Down-regulated or lower (163):
Acaa2, Acadl, Acadvl, Adh1c, Adss2, Agrn, Akr7a3, Aldh3a2, Apcs, Aplf, Arhgef7, Arl6ip5, Armc10, Atp5mc2, Atp5po, Atp6ap2, Babam1, Bsg, C2, C5h1orf174, Calm2, Cdc42, Cfap126, Cfi, Cideb,
Cisd1, Clcc1, Clp1, Cnp, Copz1, Csrp1, Cxadr, Cyp2c22, Cyp2e1, Dalrd3, Ddi2, Ddx6, Dhrs1, Dus1l, Lbp, Ei24, Ephx1, Fabp7, Fam111a, Fnbp4, Gnb1, Golt1b, Grhpr, Gstm1, Gusb,
Havcr1, Hmgn3, Hp, Hprt1, Hrg, HSD3B, Hspe1, Il15, Immt, Itih3, Jtb, Kdelr2, Larp7, Lcat, Lcn2, Ldha, Ldhal1, Lgals3bp, LOC100125365, LOC120101643, LOC684894, Mat2b, Mdh2, Mrfap1, Mrpl18,
Mrpl43, Mtarc2, Mterf4, Ndufa5, Nedd8, Nfe2l2, Nit1, Nme2, Nme3, Nup37, Oas1k, Pah, Parp2, Pdcd6ip, Pgam1, Pgk1, Pgm2l1, Plg, Polr1h, Pon1, Ppa1, Psma5, Psmb3, Psmc2, Psme1,
Psme2, Ptgr1, Puf60, Rarres2, Retsat, Rnase4, Rnf19a, Rpl10a, Rpl6, Rps17, Rpsa, S100a16, Sec11a, Selenow, Serpina3c, Sft2d2, Sh3bgr, Slc22a1, Slc22a18, Slc25a3, Slc2a9, Slc31a2, Snrpel1, Snw1, Sod1,
Srsf11, Ssr2, Stmp1, Stx4, Dst, Swi5, Tagln2, Taldo1, Tars1, Tcp1, Tes, Tgm2, Tmed9, Tmem128, Tmem176a, Tmem43, Tmem50a, Tmod3, Tpd52l2, Tprg1l, Tram1, Ttc19, Tulp3, Txn1, Ube2b,
Ube2g2, Ugp2, Ugt2b15, Urah, Urod, Usp18, Vdac3, Vtn, Wdr1, Wsb2, Yrdc, Zfx, Zwint
